Tolazamide-1500 mg/kg in CMC-Rat-Liver-1d
Rattus norvegicus, Enrichr library DrugMatrix

Set type: genes differentially expressed in rat or human cells and tissues after a compound
Resource: https://ntp.niehs.nih.gov/drugmatrix/

Up-regulated or higher (317):
Minpp1, Gask1b, Tspan31, Pold4, Timm10, Sar1b, Tmem183a, Etfb, Clu, Serf2, Rps17, Hsd17b6, Exosc5, Tmed9, Lamp1, Cox5a, Cmc1, Psenen, Apoe, Nubp1, Hmgn1, Nop9, Use1, Prdx2, Mrpl14,
Hibadh, Cyp3a23-3a1, Cd63, Pgk1, Fabp2, Rpl10a, Fam111a, Ephx2, Actr10, Son, Timm10b, Psma6, Mrpl28, Timm23, Echs1, Ddc, Rab5if, Map2k5, Psmd4, Rps3a, Ciao2a, Rexo2, Hadhb, Snw1, Rps20,
Plpp2, Urah, Rab17, Serpina11, Psmd6, Nop10, RGD1561181, Klf9, Atp2b1, S100a16, Psme4, C4bpb, Csgalnact2, Fh, Vdac3, Tmem14c, Sult2a1, Pxmp2, Chac1, Rnls, Uxt, Abat, Nme2, Hsd17b10, Eef1g,
Tm4sf4, Rps5, Exosc4, Upb1, Rcl1, Lamtor2, Ube2g2, Nme1, Ugdh, Nqo1, Sub1, Apoa1, Rarres2, Tmem126a, Cltc, Atp5f1a, Bcap31, Cyp2e1, Cuta, Coa5, Psmc1, Txn1, Rps10, Tmem256, Pfdn1,
Hspa8, Cyp51, Pfdn5, Psma4, Ndufb10, Orm1, Itgae, Cope, Mrps7, Cdv3l1, Pet100, Oplah, RGD1564906, Tpsb2, Pyroxd2, Tmem176a, Rpl32, Snx3, Isca2, Chpt1, Pon1, Fbxo9, Agpat2, Atp6v0b, Mrpl16,
Tcp1, Ang, Sult1a1, LOC366772, Rpl21, Ttn, Ptpn21, Cdo1, Fahd2a, Ndufb11, UGT1A6, Retsat, Ftcd, Arg1, Sephs2, Cox7a2l, Cdh17, Mrpl41, Atp5po, Ugp2, Grpel1, Park7, Decr1, Fam120a, Pdia3,
Nit1, Amfr, Apcs, Apoa2, Psmd2, Dynll2, Bcas2, Tmem150a, Tnfrsf1a, Cyp2c22, Bag3, Gsta3, Nploc4, Atp5pb, Acy1, Bola1, Tbca, Ltap1, Psmb3, Reep6, Btg2, Ctsl, Tmem205, Pah, Os9,
Hsbp1, Gtf2h5, Apoc1, Tpcn1, Acadl, Scp2, Tpt1, Hrg, Bud31, Gnmt, Rdh16, Cyp3a18, Ndufa3, Mrpl30, Rpsa, Mat1a, Rpl35a, Tceal8, Mrps16, Gstt3, Rps15, Mrps35, Hadh, Prdx1, Hp,
Wbp2, Msrb1, Tcea3, Hikeshi, Rbbp7, Cmbl, Pacc1, Azgp1, Rnaset2, Pbld1, Echdc2, Rack1, Mrpl27, Pdia5, Mrpl17, Ubl3, Rbis, Gsta2, Pccb, Eif3h, Napa, Retreg1, Rnf130, Eef2, Pdcd2,
Cd302, Bola3, Net1, As3mt, Rps19, Acat1, Atp5f1c, Cox7b, Glrx3, Fam162a, Ndufb7, Pop5, Wdr83os, Isoc2b, Wfdc2, Ndufb5, Tmem11, Cyp2c6, Prelid1, Serping1, Atp5mf, Selenbp1, Inmt, Pck1, Atp5mc3,
Rps11, Vmp1, Nr1h3, Psma5, Nudt4, Ehhadh, Tbce, Ip6k1, Aasdhppt, Rps8, Psmb2, Atp1b1, Pgam1, Fth1, Manf, Tmem208, Ubxn6, Acadvl, Churc1, Ran, Slc22a18, Tars1, Osgin1, Timm8a1, Hspa5,
Lurap1l, Alb, Sod1, Psmc4, C18h18orf32, Sdf2l1, Suclg1, Hspe1, Adi1, Akr7a3, Rpl23, Mrpl53, Kmo, Abhd17c, Gadd45a, Psmb7, Hsd3b7, Tsc22d1, Gc, Dph3, Gabarap, Mrpl11, Uox, Micos10, Ca3,
Gstp1, Esd, Rps6, Dnajc3, Eef1b2, Dcxr, Prodh1, Pigr, Cbs, Sds, Psma2, Mrps23, Ndufaf8, Itih3, Pgcka1, Ephx1, Uqcrh

Down-regulated or lower (283):
Clpx, Pfkfb1, Hacl1, Perp, Ndufb8, Pemt, Ninj1, Mtarc1, Prpsap2, RGD1565157, Otc, Prodh2, Abcb11, Diaph1, Slc37a4, Slco2b1, Nrbp2, Dio1, Nsdhl, Ppie, Cdh1, LOC100910973, Slc25a30, Tmbim6, Sod2,
Dnase1l3, Shmt2, Gjb1, Tprg1l, RT1-Da, C1qc, S100a4, Rpl39, Smad5, Icam1, Serpind1, Elp2, Swi5, Adipor2, Mpc1, Gusb, Acadm, Lgals3bp, Mbl1, Cfi, Arhgef19, Cyb5a, Glod5, Egfr, Lcat,
Asgr2, Uso1, Ctsc, Pts, Comt, Rnf19a, Acsl1, Ppp1r3c, Ccl6, Dhtkd1, Gbe1, Psme2, Mgat4b, Rnase4, Slc22a7, Cxcl9, Pmvk, Gpr21, Fads2, Acad8, Nipsnap3a, Fasn, Mrpl9, Popdc2, Sptbn1,
Vps51, Hao2, Nt5e, Agxt2, Slc10a1, Macroh2a1, Khk, Gamt, Stmn1, Pgap6, Oaf, Sec23b, Txnip, Depp1, Abcc6, Tmpo, Fads1, Haao, Pgrmc1, Dpp4, Htra1, Igfbp3, Tor1a, Slc27a2, Aldh3a2,
Pnp, Zfp36l1, Apoa5, Sdf4, Naxe, Trappc1, Hprt1, C9, Msmo1, Hnrnpk, Hmga2, CES5, Csad, Tmed2, Dapk1, Gars1, Spp2, P4hb, Mrfap1, Canx, F10, Ssx2ip, Map4k3, Ibsp, Serpina3n,
Ctsf, Srd5a1, Nrep, Enpep, Mogs, C3, Pecr, Acsl4, C4bpa, Puf60, Pabir1, Pdia4, Cmtr1, Nr1h4, Tmem50a, Cp, Fkbp1a, Srsf11, Rab29, Sec22b, Adss2, Acp2, Lrp1, Sult1e1, Fcna,
Etf1, Tmed7, Csrp1, Cib2, Gk, Sparc, G6pc1, Cept1, Cyp2a2, Tmed10, Ttc13, Vkorc1, Tagln2, Cyp2f4, Cd74, Aadac, Tacr1, Slco1a1, Ctsh, Nlgn2, RGD1309362, Pcolce, Nnt, Stat2, Mtarc2,
Bkgd, Slc22a1, Phlda3, Abhd8, Katnbl1, Acly, LOC100125365, Ptgr1, Cyp2c11, Ugt2b15, Asic3, Mrps5, Bri3, Ccdc80, Rpl6, Slc2a2, Abhd14b, Stac3, Vtn, Rdh11, Inhbe, Gdi2, Serpini2, Sc5d, H1f0,
Hsd17b2, Adora3, Cpb2, Npm1, Med1, Bsg, Tarbp2, Cycs, Auh, Alcam, Itih4, Tspan12, Arf4, Sert1, Flna, Bzw1, Macrod1, Dpyd, Amacr, Rbp1, Phb2, Pklr, Fabp1, Akap4, Mmp2,
Psmb4, Tat, Slc38a3, Mif, Cdipt, Ldha, Rnd2, Sec11a, Cxcl12, SULT1C1, Tubb4b, Marchf6, Lamp2, Mrpl15, Lhpp, Akr1c14, Cd14, Abi1, Itm2c, Mgst1, Nipsnap1, Cyp1a2, Dusp7, Faap24, Avpr1a,
Fgf9, Kank1, Yipf1, Dstn, C1qa, Fndc3a, Ndufa5, Glul, Capn15, Atp5mc1, Akr1a1, Ddx1, Eif5, Akr1d1, Araf, Prdx4, Nptxr, Mgmt, Ldhal1, Tln2, Adh1c, Nob1, Ghdc, G0s2, Srsf5,
Kcna2, Serpina3c, Fabp7, Serpina3m, Plg, Smpd1, Psmc5, Serp1
